Organism: Homo sapiens
Source: Harmonizome dataset LINCS L1000 CMAP Signatures of Differentially Expressed Genes for Small Molecules
Set type: small molecule perturbation
Association: gene-small molecule associations by differential expression of gene following small molecule perturbation
Measurement: gene expression by L1000 assay

Increased expression (33):
- 1060P11.3
- ADH1B (alcohol dehydrogenase 1B (class I), beta polypeptide)
- ASNS (asparagine synthetase (glutamine-hydrolyzing))
- CD163 (CD163 molecule)
- CD24 (CD24 molecule)
- CD52 (CD52 molecule)
- CFD (complement factor D)
- COL11A1 (collagen type XI alpha 1 chain)
- CSTA (cystatin A)
- DDIT4 (DNA damage inducible transcript 4)
- EDEM1 (ER degradation enhancing alpha-mannosidase like protein 1)
- EDNRA (endothelin receptor type A)
- EFEMP1 (EGF-like fibulin extracellular matrix protein 1)
- FBN2 (fibrillin 2)
- FKBP11 (FKBP prolyl isomerase 11)
- GPNMB (glycoprotein nmb)
- IFRD1 (interferon related developmental regulator 1)
- IGL (immunoglobulin lambda locus)
- JCHAIN (joining chain of multimeric IgA and IgM)
- KRT13 (keratin 13)
- KRT15 (keratin 15)
- KRT19 (keratin 19)
- LY96 (lymphocyte antigen 96)
- MT1X (metallothionein 1X)
- NUPR1 (nuclear protein 1, transcriptional regulator)
- PBX1 (PBX homeobox 1)
- PCK2 (phosphoenolpyruvate carboxykinase 2, mitochondrial)
- POSTN (periostin)
- PPIC (peptidylprolyl isomerase C)
- RARRES1 (retinoic acid receptor responder 1)
- RCAN1 (regulator of calcineurin 1)
- SELENBP1 (selenium binding protein 1)
- TSC22D3 (TSC22 domain family member 3)

Decreased expression (7):
ASRGL1, CCNA2, LGALS1, PLK1, TUBB2A, TUBB3, UBE2S

Set: BRD-K64366758_-666_MCF7_24.0_h_10.0_um
